# 44'-Diethylaminoethoxyhexestrol-20 uM in DMSO-Rat-Primary rat hepatocytes-0.67d

Organism: Rattus norvegicus
Source: Enrichr library DrugMatrix
Set type: genes differentially expressed in rat or human cells and tissues after a compound
Resource: https://ntp.niehs.nih.gov/drugmatrix/

Up-regulated or higher (333):
A2m Abcc2 Abcf2 Abhd2 Acads Acsl1 Actl6a Acy1 Adora3 Adprs Adtrp Ahcy Ak3 Akr1a1 Akr1b15 Akr1c14 Akt2 Alg5 Anp32a Anp32e Anpep Anxa5 Apoa1 Apoa2 Apoc1
Apoe Arfgef1 Arl6ip5 Arl8b Armcx3 Arpin Asns Atp5mc3 Atp6v0b Bag3 Banf1 Bin1 Bysl Bzw1 C13h1orf115 C3 C9 Cacul1 Cacybp Canx Casp4 Casp7 Ccdc51 Ccn2 Ccng1
Cdh1 Cdk11bl1 Cdkn1a Cfi Chchd3 Chmp5 Chst10 Clta Cltc Clu Cnot7 Cnppd1 Cog3 Copa Copb2 Copg1 Cops2 Cops4 Cp Cth Ctsf Ctsl Cul3 Cxcl1 Cxcl16
Cyb5a Cyp1a2 Cyp3a23-3a1 Dctn5 Ddx1 Dennd5a Dgat2 Dhrs7 Dnajc3 Dohh Dram2 Dstn Dusp22 Dynll2 Echs1 Eef1b2 Eif4a1 Eif4e2 Emc10 Ephx1 Erlin1 Etf1 Fads1 Fads3 Fahd2a
Fat1 Fbxw11 Fetub Fth1 G0s2 Gars1 Gdi2 Gfer Glmp Glod5 Gnai3 Golga7 Gpat4 Gpbp1 Gpnmb Gpx2 Grn Gspt1 Gstp1 Gypc Hadhb Hao2 Hbp1 Hcfc1r1 HIAT1
Hikeshi Hip1r Hmga2 Hmgcs1 Hmgn1 Hmox1 Hnrnpf Hsd17b6 Hsd3b7 Hspa8 Hspb8 Iars1 Il1rap Itgb1 Itih4 Kansl1l Kcna2 Kdelr1 Klf4 Kpna3 Lamp2 Lars1 Ldha Ldhal1 Litaf
Lrrc42 Lrrfip1 Lsm14a Lsr Lypla2 Mal2 Manba Map2k1 Mapk6 Mgat3 Mgat4b Minpp1 Mogs Mrpl16 Mrpl41 Mrpl9 Mrps23 Msmo1 Mst1 Mtus1 Myadm Myh9 Naxd Nek9 Cbfb
Ngdn Nlgn2 Nme1 Nploc4 Npm1 Nr0b2 Nupr1 Oser1 Osgin1 P4hb Pabir1 Pacc1 Park7 Pcbp1 Pccb Pdcd6 Pdia4 Pecr Pelo Pgap6 Pgrmc1 Phb2 Phlda3 Pi4ka Pigr
Pitrm1 Pkp2 Plat Plbd2 Plekhb2 Plk2 Plpp5 Plrg1 Pmvk Pnpla2 Pon1 Popdc2 Ppm1b Ppp1cb Ppp1r15a Ppp2ca Prdx1 Prkci Prph Psma1 Psmb10 Psmb7 Psmc1 Psmd13 Psmd2
Psmd5 Psme3 Psme4 Pten Ptgr1 Ptpn11 Rab21 Rab5if Ran Rbbp7 Rbis Rbm10 Reep6 Rfwd3 RGD1565157 Rhoa Rnf10 Rnf130 Rnh1 Rpl10 Rpl10a Rpl12 Rpl23 Rpl39 Rps11
Rps15 Rps19 Rps6 Rps7-ps20 Rpsa Rrp7a Rsad2 S100a10 Sars1 Scamp2 Scamp4 Sdcbp Sdhb Sec22b Selenbp1 Selenof Selenop Serp1 Serpina3c Serpina3m Serpina3n Sertad1 Sf3b2 Sft2d1 Skap2
Skic8 Slc27a2 Slc2a2 Slc35f5 Slc3a2 Slc40a1 Slc48a1 Slc4a4 Smad5 Smim14 Sms Snx3 Sod2 Sorbs2 Sox4 Spp2 Srsf5 Stap2 Stk38 Sypl1 Tacr1 Tbca Tfam Tfrc Timm10
Timm13 Timm8a1 Tm4sf4 Tm9sf2 Tmed2 Tmem222 Tmem256 Tomm22 Tpm4 Tpp1 Tpt1 Trim28 Tsen34 Ttn Tuba1b Tubb4b Tubb5 Uap1l1 Uba2 Ube2j2 Ubl3 Ugdh Usp5 Vdac2 Vkorc1
Vmp1 Vps11 Washc2c Wdr83os Ybx3 Ywhag Ywhah Zfp688

Down-regulated or lower (267):
Ddi2, Nfe2l2, Kdelr2, Cisd3, Ndufb11, Psma6, Tgm2, Uqcrc2, Nedd8, Hp, Btf3, Manf, Tmem50a, Ndufa5, Bex3, Ube2r2, Sptbn1, Lage3, Lrpap1, Rab11a, Pgk1, Mrpl28, Rnls, Macroh2a1, Ppa1,
Sar1b, Rpl32, Cyp1a1, Psme2, Selenoh, Mast4, Oas1k, Pum3, Nsa2, Rheb, Egln1, C2, Pfdn5, Cd63, Srsf11, Slc22a1, Cisd1, Stmp1, Adam15, Stx4, Immt, Polr2g, Mat2b, Agrn, Tulp3,
Pgam1, Pdia3, Cyp2c11, Galnt2, Xpo1, Tars1, Fnbp4, Alb, Wdr13, Cxcl9, Sft2d2, Timm23, Atp5mc2, Tln1, Nme3, C1h11orf98, Snx5, Cfl1, Orm1, Cd302, Cyp2c22, Mdh2, Dhrs1, Pgm2l1, Vps29,
Acadl, Xylb, Stt3b, Naxe, Babam1, Nup37, Selenow, Rps3a, Pole4, Slc25a3, Itih3, Ndufb7, Ube2g2, Ndufa3, Grk2, Mterf4, Cib1, Cdh17, Mrpl45, Pnrc1, Rnf19a, Flna, RGD1564906, Cdc50a, Ca3,
Ntmt1, Apcs, Mrfap1, Cd14, Snrpel1, Cdc42, Dus1l, Eif2s2, Txn1, Comt, Gc, C5h1orf174, Sub1, S100a16, Tceal9, Ndufb8, Wdr1, Tmod3, Lamp1, Atp6ap2, Cope, Tmed9, Serpinb9, Itm2c, Nit1,
Guk1, Rps17, Mtarc2, Gadd45gip1, Bms1, Rpl6, Il15, Pts, Mrpl17, Ccz1, Acta2, Armc10, Anapc5, Dst, Npc2, Ufsp2, Jtb, Adss2, Calm2, Gbe1, Dpm2, Vps25, Plaat3, Prdx2, Lurap1l,
UGT1A6, Ajuba, Tnfrsf9, Mrps24, Ephx2, Eif5, Urah, LOC120101643, Cmc1, Tsku, Uqcrh, Thoc5, Wfdc2, Sec11a, Zwint, Psme1, Sod1, Hdhd5, Hrg, Prelid1, Mmp14, Erp29, Ttc19, Psmd4, Ssr2,
Tnfrsf12a, Vdac3, Polr1h, Itpa, Ostf1, Tmem128, Ndufaf8, Polr2f, Pqbp1, Usp18, Mrpl43, Lcn2, Bri3, Slc31a2, Havcr1, Ddx50, Ilk, Azgp1, Dalrd3, Cpb2, Hprt1, Copz1, Acaa2, Gusb, Rbm8a,
Puf60, Pdlim1, Psmb3, Utp3, Aplf, Cr1l, Comtd1, C1qbp, Gnb1, Mrps5, Rpl21, Snw1, Btg2, Esam, Cd2ap, Col18a1, Mgmt, Aldh3a2, Arhgef7, Fcgrt, Sh3bgr, Yrdc, Cox5a, Cavin3, Dynll1,
Churc1, Fam111a, Atp5pb, Larp7, Slc22a18, Clcc1, Prkd2, Unc50, Serping1, Grhpr, Kcnj8, Enpp3, Sumo3, Vps9d1, Atp5f1c, Pdrg1, Rps10, Avpr1a, Alad, Parp2, Clk2, Trak2, Psmb9, Cdv3l1, Lrrfip2,
Dnajc15, Urod, Lgals3bp, Pdcd6ip, Tmem43, Zfp36l1, Ddx6, Rbp1, Tprg1l, Gsta2, Atp5po, Bsg, Cops9, Nme2, Wsb2, Pgap2, Swi5
